Set: alpha-estradiol-1210
Species: Homo sapiens
Database: Harmonizome dataset CMAP Signatures of Differentially Expressed Genes for Small Molecules
Set type: small molecule perturbation
Association: gene-small molecule associations by differential expression of gene following small molecule perturbation
Measurement: gene expression by microarray

Increased expression (99):
- ABCB9 (ATP binding cassette subfamily B member 9)
- ALPK3 (alpha kinase 3)
- ARHGAP22 (Rho GTPase activating protein 22)
- ASPHD1 (aspartate beta-hydroxylase domain containing 1)
- ATAD5 (ATPase family AAA domain containing 5)
- BUB1 (BUB1 mitotic checkpoint serine/threonine kinase)
- CA5BP1 (carbonic anhydrase 5B pseudogene 1)
- CACNA1A (calcium voltage-gated channel subunit alpha1 A)
- CACNG4 (calcium voltage-gated channel auxiliary subunit gamma 4)
- CACTIN (cactin, spliceosome C complex subunit)
- CD300C (CD300c molecule)
- CD53 (CD53 molecule)
- CEP164 (centrosomal protein 164)
- CEP170B (centrosomal protein 170B)
- CHML (CHM like Rab escort protein)
- CHMP6 (charged multivesicular body protein 6)
- CHPF2 (chondroitin polymerizing factor 2)
- CLDN11 (claudin 11)
- CLEC4E (C-type lectin domain family 4 member E)
- CORO1B (coronin 1B)
- CRY2 (cryptochrome circadian regulator 2)
- CTNS (cystinosin, lysosomal cystine transporter)
- DDN (dendrin)
- DEPP1 (DEPP autophagy regulator 1)
- DHODH (dihydroorotate dehydrogenase (quinone))
- DNAJB12 (DnaJ heat shock protein family (Hsp40) member B12)
- DOCK6 (dedicator of cytokinesis 6)
- EPS8L1 (EPS8 signaling adaptor L1)
- ESR1 (estrogen receptor 1)
- FGFR1 (fibroblast growth factor receptor 1)
- FUT6 (fucosyltransferase 6)
- FYN (FYN proto-oncogene, Src family tyrosine kinase)
- FZR1 (fizzy and cell division cycle 20 related 1)
- GEMIN7 (gem nuclear organelle associated protein 7)
- GGA3 (golgi associated, gamma adaptin ear containing, ARF binding protein 3)
- GNL3L (G protein nucleolar 3 like)
- GRK2 (G protein-coupled receptor kinase 2)
- GTSE1 (G2 and S-phase expressed 1)
- H2BC17 (H2B clustered histone 17)
- HAL (histidine ammonia-lyase)
- HECW1 (HECT, C2 and WW domain containing E3 ubiquitin protein ligase 1)
- HOXA4 (homeobox A4)
- HOXB2 (homeobox B2)
- IFI44L (interferon induced protein 44 like)
- IFT27 (intraflagellar transport 27)
- INO80B (INO80 complex subunit B)
- ITGA2B (integrin subunit alpha 2b)
- KMT5A (lysine methyltransferase 5A)
- KRIT1 (KRIT1 ankyrin repeat containing)
- KRT86 (keratin 86)
- KYNU (kynureninase)
- LINC00260 (long independently transcribed non-coding RNA 260)
- MACF1 (microtubule actin crosslinking factor 1)
- MAPK8 (mitogen-activated protein kinase 8)
- MAPKAPK2 (MAPK activated protein kinase 2)
- MEAK7 (MTOR associated protein MEAK7)
- MIA2 (MIA SH3 domain ER export factor 2)
- MMP14 (matrix metallopeptidase 14)
- MPPE1 (metallophosphoesterase 1)
- MTA2 (metastasis associated 1 family member 2)
- MX1 (MX dynamin like GTPase 1)
- MYL10 (myosin light chain 10)
- NF1 (neurofibromin 1)
- NFATC3 (nuclear factor of activated T cells 3)
- NFKBIB (NFKB inhibitor beta)
- OSMR (oncostatin M receptor)
- PAFAH2 (platelet activating factor acetylhydrolase 2)
- PAIP2B (poly(A) binding protein interacting protein 2B)
- PHF3 (PHD finger protein 3)
- PLXND1 (plexin D1)
- RAD51B (RAD51 paralog B)
- RGS10 (regulator of G protein signaling 10)
- SEMA3B (semaphorin 3B)
- SENP3 (SUMO specific peptidase 3)
- SERPINA1 (serpin family A member 1)
- SFXN3 (sideroflexin 3)
- SH2D4A (SH2 domain containing 4A)
- SLC15A1 (solute carrier family 15 member 1)
- SMG5 (SMG5 nonsense mediated mRNA decay factor)
- SPTLC2 (serine palmitoyltransferase long chain base subunit 2)
- SUPT20H (SPT20 homolog, SAGA complex component)
- TAPBP (TAP binding protein)
- TBXA2R (thromboxane A2 receptor)
- TCP11L1 (t-complex 11 like 1)
- TEP1 (telomerase associated protein 1)
- TFAP2C (transcription factor AP-2 gamma)
- TMEM74B (transmembrane protein 74B)
- TNFAIP2 (TNF alpha induced protein 2)
- TRIM25 (tripartite motif containing 25)
- TRMT61A (tRNA methyltransferase 61A)
- TUT1 (terminal uridylyl transferase 1, U6 snRNA-specific)
- UPF3A (UPF3A regulator of nonsense mediated mRNA decay)
- USB1 (U6 snRNA biogenesis phosphodiesterase 1)
- WIPI2 (WD repeat domain, phosphoinositide interacting 2)
- WNK1 (WNK lysine deficient protein kinase 1)
- ZBTB1 (zinc finger and BTB domain containing 1)
- ZNF467 (zinc finger protein 467)
- ZNF573 (zinc finger protein 573)
- ZNF76 (zinc finger protein 76)

Decreased expression (99):
IL17RB, TUBB2B, PRRG2, FUZ, NT5DC3, MAGOHB, ARRB2, ZNF816, CD70, PHC1, SLC16A2, PHLDA3, KRT15, ELP3, JHY, OSR2, ERN2, NOL6, FBXL7, ZNF324, RARS1, PIN1, SULT2B1, YJU2, TINAGL1,
RHBDF2, PEX26, DEPTOR, MCC, GUCY1A1, SYNPO, CTDP1, ANOS1, OLFML2A, RAB4B, NDE1, DEF6, LMBR1L, CCL20, MACO1, RNF146, SOX12, TUBG2, SCUBE3, FBXL6, SIGLEC15, SH3BGR, GALT, NDP, UBAC1,
MAPK12, ZNF767P, PCYT2, USP5, CTPS2, BIK, SYT17, LPAR6, MPP1, RBM38, ANXA2P3, TRAF6, PTK6, PLCB3, TCTN2, SEC14L2, FANCF, ZNHIT2, CTSO, SNPH, KIF13B, ERCC2, TINF2, P2RY6, PLEKHF1,
STK16, POMT2, NACC2, MTG1, TRIM9, HOXC10, ADCY6, KIF1B, GNA13, GPALPP1, TMOD3, ALPK1, SPATA7, ZNF574, CNTNAP3B, ATG9A, JAM3, NSMF, ATOSB, HS1BP3, DRC8, ARHGEF28, PDGFRL, ORAI3
